Gene set: BRD-K12749985
Species: Homo sapiens
Database: Harmonizome dataset LINCS L1000 CMAP Chemical Perturbation Consensus Signatures
Set type: small molecule perturbation
Association: gene-small molecule associations by differential expression of gene following small molecule perturbation
Measurement: gene expression by L1000 assay

Increased expression (252):
TWF2, SECTM1, STYXL1, RFC2, PLA2G7, OGFOD2, AARSD1, TSC22D1, ACTR3B, TAPBPL, EIPR1, MR1, POLR1E, SFMBT1, HEMK1, CCDC85B, KNOP1, DUSP4, CDCP1, ZBBX, PYCR3, ERAP2, C6orf47, DGLUCY, RAB36,
CCN6, PARN, HES1, COPS6, PAQR4, ROM1, TMEM186, DTNB, CCS, SLC25A13, ANKH, RCC1L, MAK, NDUFS2, PACSIN3, CACNA1A, WDR82, GPRC5B, AP3S2, CAPN2, LGR5, IFT140, S100A3, TMEM62, TOR3A,
DNPH1, BRS3, SORD, CKAP4, EGFL7, BTN3A3, KDELR3, RIPOR1, CORO2A, PLEKHA6, GPR161, RFPL3, PPARG, CFAP45, HOXC5, TBC1D22A, TRIM16, SRBD1, CCDC134, MPI, TTC12, SLC11A2, ZNF91, METRN, VPS35L,
CLXN, PRCP, SLC29A1, DENND4C, FKBP2, ABCG2, DCTD, PDE1B, ZKSCAN1, PRRX2, DDX23, TMEM134, AGBL2, ENTPD3, FEZ2, NBL1, VPS50, PARP3, DNAJC22, STAMBP, FAM114A1, SP140L, LRP2BP, FADD, CSTPP1,
IFT70A, BCAR3, MNS1, RGP1, EFNB3, MPPED2, NFKBIE, RPS27, LIAS, KIF3B, LRRC23, TMEM121, ZDHHC8BP, IFT56, UNC5B, KCNJ6, MAD2L1BP, TMEM132A, GNPDA1, TMC6, FAM149A, TLE2, TMEM63A, LGI2, PDE9A,
DUS2, MUS81, NDRG3, ALX3, ETV4, RPA1, TMEM127, EYA1, DMP1, CHST1, CASP4, NDUFAF3, EML3, ANKRD26, TCF12, BARX1, MYO5C, TBL3, CFAP43, PPID, RRP7A, DENND5B, PLPP2, RRAGA, CFAP46,
RFPL2, NCAPD2, PPP1R9A, MSL1, HARS2, COCH, LAMA5, VOPP1, TMCO6, IQCK, ZNF768, GRAMD1B, SLC20A2, C11orf68, TSPOAP1, FCGR3B, COLGALT2, PDS5B, EFS, DCLK2, ADCY2, ZNF629, CERK, IFT74, PDIA2,
TMPRSS15, NFX1, ADGRE5, ROCK2, CASP6, FXYD3, TRAPPC11, DIO3, MAGEF1, NAT10, MKS1, TMC7, KIAA0319, OPLAH, ITGA8, EGLN3, SLC7A11, LALBA, KCNJ4, NAA80, FANCG, DYNC2I1, GSAP, SLC24A1, GSDMD,
AGO4, MICAL2, RNF121, IFT38, PICK1, ZNF764, KCNAB1, ZNF280A, MOG, POM121L9P, CCT6B, CLMN, EVA1B, RSL1D1, SLC25A22, ARNT2, DNAJC17, KRT32, SLC14A1, NAGLU, SNF8, SRF, MFSD6, SPOCK3, APBA2,
MLPH, SAMM50, NTHL1, ZNF804A, ROR2, G6PC2, PIR, COBL, SP110, SLC25A11, SMAD6, GPR171, UBA7, PDXDC1, GPR162, UBXN7, NSMCE4A, TWNK, COMT, POF1B, COPZ1, ADAM22, UNKL, CYB561D2, RHPN1-AS1,
REXO4, REXO5

Decreased expression (185):
PEPD, HSPA2, KPNA2, RBM25, FLRT3, HELZ, FBLN5, HPSE2, DAZL, KLHL29, ZNF335, CUL3, H2BC12, ARMC9, IFNGR1, GPC4, CDKN3, FNTB, RHCG, RAB8B, ACSL4, CNIH4, ELOC, DCAF4, PRL,
FAM193B, DDX39A, PPP6C, PROSER1, RB1CC1, NR6A1, COL4A4, GMNN, SLIRP, RPIA, CLINT1, TSPAN6, ACTR10, PTPN21, CDH16, FAM30A, TNFRSF10D, LGALS4, PLAG1, INPP5B, CLDN14, TSC1, MAB21L2, HACD3, NFIL3,
DEFB1, NUDT21, RBBP8, PRCC, SKP1, MARK3, BCAT1, SGPP1, ZNF410, SLC7A9, PPA1, TBK1, ITGB8, HYAL1, IFI44L, LYPLA1, FMR1, IFI27, SUSD6, IL1RAP, GAPVD1, SOX3, SCN10A, ADRA2A, KPNA4,
LIPG, DICER1, PIK3CA, BIRC5, HIF1A, NID1, SEL1L, ERP44, RWDD1, TUBA1C, FAM110B, ZNF345, MBIP, USPL1, CENPA, LAPTM5, ARID4A, GNAI3, RAB14, CLCNKB, GSTA4, SNRPG, CANX, RAB2A, OTUD3,
HLTF, ATP1A1, SAMD4A, CHD1, DAAM1, PROS1, PDCD10, SAR1B, EIF2AK3, MED13, IFI6, IL6ST, PSMA3, COPE, PRKAB2, GCM1, CEP15, RADX, RBMS3, TMEM260, CGRRF1, SS18L1, DCHS1, CBL, SENP5,
MMRN1, POU5F1B, CUL5, SPTSSA, PDPR, CDO1, ISG15, GPX3, CDK1, DNMT3B, BPNT2, NCF1C, SNRPB2, ERG28, TMPRSS11D, GIT2, FERMT2, FLI1, CHRM5, ST7L, BCL2, F2RL2, SPTBN1, PNMA1, FKTN,
FGF9, AREL1, SPRING1, FSHB, RPL36, AZIN1, ZNF550, CDH2, CNOT6, VPS13A, PCDHB12, GGPS1, FLT4, RORA, BRPF1, SLC7A2, PDPN, ITIH5, PSG4, CLEC1B, SSR1, FLT3, LIN37, GSK3B, RCN2,
PINLYP, SAP30L, VDAC2, TDG, CEPT1, NOCT, EIF2B2, ENY2, PLEKHF2, CELF2
